Organism: Homo sapiens
Source: Harmonizome dataset LINCS L1000 CMAP Signatures of Differentially Expressed Genes for Small Molecules
Set type: small molecule perturbation
Association: gene-small molecule associations by differential expression of gene following small molecule perturbation
Measurement: gene expression by L1000 assay

Increased expression (28):
1060P11.3, ARMCX2, BCHE, CA12, CD36, COL1A2, CTSE, CXCL6, EPS8, FOLR1, FRZB, GJA1, H2AC6, HP, MAN2A1, NEAT1, OLFM1, OLFM4, PRDX2, ROBO1, SCGB2A2, SH3BGRL, SLC24A3, SYT1, TENT5A,
TSKU, TSPAN13, WASL

Decreased expression (46):
KRT14, S100A10, MTSS1, TUBB6, KRT6B, AMFR, PDGFA, GADD45B, EFEMP1, FAM171A1, GADD45A, CCN1, DSP, GFOD1, TLCD3A, TUBB2A, CSTA, TNS3, ANXA3, RRAS2, NEDD9, HLA-DQB1, PMP22, BNIP3, ANXA1,
HLA-DQA1, FOSL1, TOX, PLAGL1, GPRC5A, SFN, TPM1, HEG1, FHL2, JUN, KLF4, ALDH1A1, CAVIN1, COL9A3, IGFBP7, CDKN1C, PRSS23, AKAP12, FHL1, PTGER4, ATF3

Gene list: BRD-K20285085_fostamatinib_BT20_24_h_3.33_um
